Organism: Homo sapiens
Source: Harmonizome dataset CM4AI KOLF21J CRISPRi Gene Perturbation Atlas
Set type: gene perturbation
Association: gene-gene perturbation associations by differential expression of gene A following perturbation of gene B
Measurement: gene expression by RNA-seq

Increased expression (241):
TTC16 CCDC198 STYXL2 CYP2A6 PRR35 ZNF556 PLEK2 PRSS54 POU3F2 C2CD4A TMEM40 RGS8 NMUR1 DEFB109B SMPD1 TLR1 DRC5 ZNF366 CXorf58 FAIM2 CHRD TXNDC8 CCR6 PDIA2 UNC13C
SIRPB1 OR2A1 TUBA3C FRMD7 FPR2 TAS2R9 TMEM212 TMPRSS11A FOXQ1 NKX2-4 NYAP2 IL5RA GJB1 SLC39A12 MYO16 CPLX4 ITIH6 GPAT2 STEAP4 AMELX HRG NPR3 PRDM13 KIF2B AADACL4
HSD3B7 GFAP OLFM4 TNFSF18 DIRAS2 TDRD6 SPP2 KCNE1 ANXA2R C3orf80 SPDYE8 FAM237B H1-6 IRAG2 DEFB108B GBP1 C3AR1 MCHR1 VN1R2 ZG16 PYDC5 MAB21L4 STRIT1 TMDD1 C8orf90
SMIM31 SERTM2 MYMK DNAAF6 CALHM5 MINAR2 TCERG1L ABCC12 SAA2 EXOC3L4 RNF113B LOC124903185 TLR4 C1orf162 DNASE2B SCRT2 FCER2 VCX3A IL1RN TMPRSS6 CFC1 ABCA8 ARL14EPL GATA5 SYT15
ROPN1 ASIC3 TIMD4 OR51B5 PRPH DMRT3 HNMT PRH2 MRLN NPPA PCDHGB5 MBOAT4 NGB CISH C10orf120 FAM209A DCT DYTN KRT15 GPR50 LY6G6D BOLL KCNA6 FCRL4 ASTL
GOLGA8T COMP SLCO2B1 AICDA CLEC18C C16orf78 TRADD DCAF5 HOXD3 KLF1 VNN2 BTNL2 UBQLN3 CST7 CEBPE GP5 SLFN12L CALML5 GLT6D1 CASQ1 ANGPTL6 FGF10 OR10G3 KCNJ15 ERICH4
RNF148 DUOXA1 ANKRD2 KCNK16 SLX1A OR4D10 ACKR1 SLN PRRX1 NLRP9 MYO7B LPA SLC7A4 MAP2 LDB3 CASS4 DHPS C2orf92 ADRA1D MUC20 CNTNAP1 SLC35F3 SETX DCTN3 TRPV3
NOL9 ALDH3A2 RAG2 CXCL2 SULT1A3 CEND1 SERPINE3 ENPP6 GAGE10 GFI1B HTR4 TMEM120A SS18L2 ATP10B HELB DKK3 TM6SF2 NT5C2 C22orf42 MYH14 HSCB ARL2BP EFCAB12 SETD9 SAFB
UCK2 USP33 CCDC43 THSD8 EVI5L SELENOO ERI1 PARD3B EDAR SLC25A24 FOXD3 POU2AF3 FBXO17 ZNF615 GVQW3 ERICH5 PLRG1 SYDE2 ZNF853 TGFBI NOC3L CCDC91 TRPC5 NIBAN1 GALNT4
PAPSS2 C2orf76 N4BP1 ZNF707 MX2 SLC4A1AP YIPF3 EMC6 MAP7 PPME1 SLC1A5 LOC730098 AIRIM EZR ZNF92 ZBTB2

Decreased expression (120):
GABRB2 EGR2 GUCY2F CD70 CYP2J2 ST18 RHEX ISL1 CSTL1 ZNF99 CCDC9B THRSP ZIC4 SNTN MYF6 NHLRC1 KRT17 CHRNB2 ZNF436 WNT2 PPP1R27 ACKR5 LAMB4 RASL10A KLHDC1
ERVV-2 SPAM1 PRDM16 GJB5 GREP1 SOSTDC1 CCL5 LRRC38 GEMIN6 SNAP25 KPNA4 MCL1 PCLO BCL2L10 MRPL47 USP27X KCNH4 LIN9 C11orf96 ANTXR2 SLC34A2 IDI2 BAAT CARD14 LONP2
PDGFRA AKR1A1 IMP3 PLEKHB2 AGTRAP VCP CDC25C ZNF26 OSBP TRHR H4C11 ACSBG2 PM20D1 APTX DTNB TANC1 NSDHL GIGYF2 CCNA1 CDC42EP3 DZIP1 MED11 ADGRG3 COPS7B PRSS23
NIPSNAP3B TNR SMPDL3A TRPA1 MYL5 SLC16A6 MYBPC1 NR1D1 HIPK2 EEF1B2 CCT2 TLR5 DENND5A AUH GTPBP3 TMEM171 TRIM24 GPR161 SS18 PRRT3 DNAJC18 MSANTD3 KLHL13 BLTP3A LDB2
EPOR SYNPO2 MFSD12 PTGES2 MYRF GALNT17 PTRHD1 ATXN7L2 POMC AKAP3 DHRS2 CHTF18 DYRK3 MSANTD2 MIGA1 STK35 MRPS28 ELOC NCBP1 LMO4

Gene list: CILP2
cartilage intermediate layer protein 2.  (NCBI Entrez Gene Database, 148113)
